Organism: Homo sapiens
Source: Enrichr library Sciplex Drug Perturbation Signatures 2025
Set type: genes differentially expressed after treatment with a drug or compound
Resource: https://jaspar.elixir.no/

Up-regulated or higher (498):
WWTR1, FBXW8, SFXN5, RPL3, GPBP1, RPLP1, NHSL1, ZNRF3, PITPNC1, RAB22A, THOC2, AHNAK, TCF25, NKTR, HSP90B1, FANCL, RGS12, FANCC, DDB2, MRPL13, RNGTT, ZKSCAN1, RPL36A, HDGF, BCAP31,
DHX40, CENPB, PARP4, SNX8, NUP205, MALRD1, EIF3E, APBB2, SDC4, STC1, BCL2, PABPC1, SPRED2, ZSWIM5, UCP2, PFKP, CLDN3, WIPF1, SENP5, BAZ1B, PXDN, RPSA, EP400, MAST4, MON2,
PTPRE, ARHGAP29, COL4A5, APRT, TAOK1, PAIP2, ARID2, APPBP2, RPL36, LARP4B, TBL1X, SPIDR, UBL4A, TTC39C, CTDSPL2, SULF2, YEATS2, SEPTIN9, RNPS1, SMAD3, AP1S3, CCNI, COG7, DGKH, PCSK6,
CEP120, GATAD2B, CRYBG1, NEBL, SSH2, KPNB1, GANAB, GOLM2, LNPK, ATRX, TMEM223, PURB, UVRAG, DOCK5, STK39, RPS29, DHX57, TOP3A, CUL2, NOTCH3, PCLAF, PTPRK, MTSS1, DDX56, GPAA1,
VAC14, SPPL3, NAV2, GDI2, CPT1A, CTPS2, NCOA3, KDELR1, NSMCE2, RERG, MBOAT7, RPL12, FRYL, LAMP2, RAB31, MAP3K20, BOLA1, KSR2, ANK3, CAMKMT, CCDC85C, EEF1A2, PIP5K1A, NCOR1, SRSF4,
PHB1, SEZ6L2, RBL1, CUX1, HACL2, IMMP1L, PHIP, HP1BP3, HPRT1, VPS72, CCDC170, HMCN1, TFF3, AKAP8, NR3C1, CMBL, VEZF1, ACTG1, SLC35F5, PDS5A, CTNND2, TRIM25, ARHGAP12, NAP1L4, TET2,
OGA, CDV3, ASAP1, ATP9A, QRICH1, HNRNPD, AAGAB, TUFM, NBPF10, CBX5, ANKRD17, PPP2R5E, LEPROT, NUCKS1, GPC6, ABCC4, SPTBN1, LARGE1, FAM120A, SUMO2, GALNT15, PPIB, SYTL2, BRIP1, RPLP2,
EEF2K, PEAK1, DIP2C, SLC7A2, RPL15, PHACTR2, PPP1R21, ITGB5, SEMA3C, PMEPA1, CUL3, TIAM2, FBXW11, POM121, RPL18A, CLINT1, CD63, RPTOR, GNB5, OCIAD1, DNAJC3, NOL10, RPL37A, SF3B2, PUS7,
CCZ1B, HUWE1, RAB2A, SRSF11, PSMD4, CDC42BPA, SLC25A24, HNRNPR, HMGN1, RPS7, TM9SF3, NAA35, NRP1, SDK1, SLC9A8, ADNP, ANKRD27, RPS6KB1, PLXNA4, MSI2, DENND2C, EZH2, SERINC1, RPS17, SLC39A6,
ITPRID2, TANC2, GLG1, LARP1, TBC1D1, LAMC1, FBXW7, NPAS3, PIK3CB, GINS1, SETD5, CYRIB, DAAM1, EHMT2, ST8SIA4, PIAS1, SLX4IP, ANKRD28, CELSR1, CDC42BPB, FBXO11, SERBP1, ARL15, MUC16, ZFP36L2,
PTPRF, ROBO1, CAPNS1, SPECC1, PTMA, AREG, YARS1, HYOU1, ARHGAP21, RPS8, EEF1A1, PLCB1, ENAH, TENM3, NCAM2, PTBP1, MAN2A1, RPS6, PTBP3, KTN1, HIVEP1, PROC, SSBP3, ZDHHC20, NSD1,
POLE2, PLA2G12A, RBMS1, HS3ST3A1, TCF7L2, DICER1, RTN4, COMMD10, DMXL2, DYNC1H1, PRKD3, BPTF, LY6E, CELF1, MED13L, SF3A3, DNMBP, CASK, RAD21, TMEM150C, ARHGAP32, NCEH1, MRTFA, KIAA1328, GATA3,
NF1, TTC28, SCFD1, SCAI, CMTM8, WDR5, SYNE2, RPS2, TMEM97, SACK1B, ATXN1, GSE1, TAF2, SPIRE1, ATF7IP, CDC73, CUTA, FNBP4, PBLD, PICALM, DNAJC2, NFIB, HLA-E, MARK4, RPLP0,
GRIPAP1, MAGI3, MDM2, SIL1, TARS2, VPS13D, GSK3B, SUCO, RAB3D, IGFBP5, UBE2D2, BRCC3, MYDGF, ACIN1, ARMH3, DYM, BMP7, NCAPG2, RARA, NPM1, PRKDC, ZNF638, ACSL3, MYCBP2, STON2,
ADIPOR2, ZNF385B, UBE2E2, DNAJC22, RPRD2, SYT1, PAWR, CFLAR, RPS12, HIBADH, PPP4R2, PTPRG, ASCC3, SFSWAP, UBN1, SH3BGRL, BTBD9, POLA1, RPS3, PRRC2C, LAPTM4B, CNOT1, ARIH1, MYO5A, ADGRL1,
FLNA, ABCA12, PLXDC2, CCNY, RPL28, MBNL1, GPATCH2, SEC11A, RAB40C, AGAP1, INSR, UTRN, UNK, CSDE1, SMYD3, HEXA, PACS1, USP1, RBM26, IQGAP1, ZNF43, ADGRG6, R3HCC1L, NUP188, HERC1,
NAP1L1, GOLGA4, NRF1, COPB1, KYNU, EYA2, GFRA1, OGFR, LNPEP, TRIP11, PKN2, KIF13A, COBLL1, BMPR2, SETD3, ARFGEF2, NVL, FDPS, BTBD1, CAMSAP2, PLEKHA5, RFX7, RNF130, KMT2E, ACAP2,
TTC17, RPS16, IMMP2L, SAP30BP, PRKCE, ATXN2, SLCO3A1, AEBP2, PSMD8, CYB561, MPP2, MAPK3, TSC2, ABHD2, PATJ, JMJD1C, EPHA4, NPEPPS, SERPINE1, ABAT, STIL, RAB35, BRD2, MAD1L1, FAM91A1,
BRI3BP, SLC12A9, SGCG, DENND4A, SLC38A10, RDX, BRD7, PCMT1, FAM133B, NT5DC1, UBE3D, LAMA5, YARS2, DSTYK, MRTFB, STX8, INPP4B, ZNF609, PARK7, ERCC6L2, PCYOX1, PKP4, WWP2, ITFG1, RAB3GAP2,
DTD1, CRIM1, RBM15, OSBPL10, HEATR6, EPB41L2, FREM2, NBPF19, EPRS1, NIPBL, TFF1, PHF3, KCTD3, XRCC5, HNRNPA1, MYO9B, MAPK14, ZCCHC7, SET, EIF4G2, PTK2, RPS3A, ARHGEF11

Down-regulated or lower (498):
BRAT1, VPS51, SLC38A12, ADCY1, UBA1, VAV3, JAK1, NALF1, EIF2B2, FANCD2, ATRNL1, PSMD2, SCARB2, SLC27A4, RPL7, HIF1A, RUFY1, CMC2, FBXO34, PRPF6, KDM3A, PAFAH1B1, RARS2, P4HB, TICRR,
ZFAND6, VCL, SLC43A2, ARF4, NUP153, MXD1, ERC1, DARS1, SPPL2A, TLK2, CREB1, GPRC5A, ZNF292, PLEKHA6, CD58, KRT19, PERP, KRT18, EPB41L1, KAT6B, ESR1, TMED4, UBE2D3, UGDH, HNRNPA2B1,
KANK2, CSTPP1, VPS13A, ARRB1, SUPT6H, PARD6B, TPI1, STMN1, HMGB1, MEIS2, IREB2, HSPB1, HOOK3, USP34, ABR, SCAMP2, PHYKPL, AKIRIN1, EXOC6B, HS6ST3, ZFR, ATP2A3, MYO6, ATP5F1B, COPE,
ARID4B, GNAQ, PDE4DIP, ECHS1, ETFA, NMD3, RALGPS2, ASCC2, LGALS3, RPF2, PFN1, SUPT20H, TMTC2, PIK3R1, PHF12, AGO3, PDCD4, RHOC, ANXA2, MAPK1IP1L, CSNK2A2, PIP4K2A, JARID2, RNF216, CAMK2D,
NEDD9, ARMCX5-GPRASP2, TRPM7, RILPL1, ERBB4, TRIM41, R3HDM2, USP11, AGR2, NUMA1, SLC25A2, ZNF718, ELP4, EHMT1, MPP7, ZBTB4, WWC1, DLG1, EPS15L1, NR4A3, UBL7, YWHAZ, MARCKSL1, MAP3K5, RPS19,
SHROOM3, TPD52, CD9, SFPQ, GOLPH3, SNX4, USP24, NR2F2, H3-3B, MED15, MYH10, SNX1, NFAT5, ALCAM, TPM4, WASHC5, CLIC4, PALLD, CHCHD3, SIAH2, RAB7A, PARD3B, RFWD3, MTCL2, HSPH1,
UBE2I, CPA6, SLTM, LNX2, VPS41, ZFHX3, ARHGEF12, BCL2L1, RBM23, NAA25, AKAP13, TM2D1, MMAB, KPNA6, KLHDC10, PSD3, TUBB4B, PHB2, PA2G4, BRWD1, RMND5B, ZNF106, CTNNA3, MYOF, PAK4,
GPHN, PIGU, FGF13, PNKD, STRBP, PTMS, GOLGA2, STARD13, BCAS2, PHACTR4, TAF3, ADGRV1, ARHGAP5, MYH9, DHCR7, PRKAR2A, CNKSR3, ACTN4, CELSR2, KANSL1, DSTN, TRAPPC8, TPM3, CBL, ENSA,
SRGAP1, GTF3C5, CCT7, GREB1, TAOK3, CUL5, RPL32, WEE1, CNPY3, SLC35E1, PFKL, DTNA, HACD3, FOXO3, VMP1, POTEF, CD2AP, PPP1R13B, PPP4R1, DDX46, ZDHHC9, TXNRD1, RSU1, SCYL1, SLC31A1,
PIK3CA, TBC1D16, NCKAP5, TRPS1, SCD, EIF4G1, CD81, SCUBE2, SMG6, RMND1, PAPOLG, ZER1, CSNK1A1, SUCLG2, H1-10, VASP, PSMD12, RAB11FIP1, ELOF1, ISG15, ESRP1, PKM, MZT2B, KIF23, ZMYND8,
MAP3K3, GAPVD1, HIPK1, MTA3, PHF20, MLF2, SETD1B, SAMD12, MORF4L1, PHC3, ST13, SQLE, H4C8, TAC4, MAP4K4, PARD3, URB1, ANKRD13C, UNC13B, CARNMT1, CYP1B1, MACROH2A1, OVOL2, HNRNPC, CDK5RAP2,
DHTKD1, SLC19A2, NDUFB10, RBM6, NDUFS1, NFATC2, PRUNE1, STAT1, TANK, FOXP1, GRN, PI4KA, IDH2, FAU, IFI6, UQCR11, ECE1, AHCTF1, B4GALT1, WDR59, PRR11, ATP5MC3, ADAMTS19, UIMC1, DCAF10,
POGK, ZNRF1, IARS2, MDM4, SLC25A1, EFR3A, GIPC1, ARHGAP17, SPCS3, ATRAID, DNAJB1, EXOC4, NUP88, RPS6KA5, HSPA9, UQCC3, RDH11, EEIG2, PRSS23, RNF168, MBTD1, MACROD2, DOCK6, BICDL1, NAV1,
CAPZB, PCDHB16, ZNF83, PRPF3, STK10, MIDN, LSM14A, FAM174B, GSN, MTX2, SRP54, RAD9A, SENP6, MAP4K3, DLC1, DOCK1, UQCC1, AP1G1, HSP90AA1, KDM2A, LMNA, SLC24A3, DNAJB6, EEIG1, POLDIP3,
FHIP1A, SLC44A2, MAP2K2, YWHAE, FAM120B, USP25, FBXW5, CRADD, KDM2B, ENOSF1, GRHL2, ARHGAP10, TEX14, THRB, RABGAP1, CHEK2, BCAS4, RPS25, SPTSSB, PRR14L, ATG7, RC3H2, ZNRF2, CBFA2T2, CD164,
PRKCZ, LMAN2, EZR, CCT3, NFATC2IP, MYO1E, ELAPOR1, ITM2B, ULK1, ASH1L, SVIL, GTF3C2, ZNFX1, KMT5B, POLR2L, CCT5, IFI27, MIDEAS, IGF1R, STARD10, IGFBP4, B2M, ZNF804B, TOR1AIP2, PPM1H,
BCAS3, RAB11FIP3, GAN, SLC25A29, HNRNPF, PPP2R2A, CCNT1, CABIN1, RALGAPA1, HSH2D, TPM1, STK38, PROSER2, GNA13, AURKAIP1, PER2, TTLL10, PIK3C2B, SLC6A4, LLGL2, GPBP1L1, SLF2, PPA1, GDNF, RTF1,
TJP1, ABHD17C, VPS53, VPS13B, RASGRP1, RPRD1A, LPCAT1, LGALS3BP, THSD4, JAK2, EEF2, RBM10, TMPRSS4, FUT8, CHFR, LYPD6, MKI67, TPX2, TMED8, APLP2, AP3D1, NARS2, ITPR2, CHLSN, LITAF,
RSRC1, CCNK, KIAA1671, PTER, IDI1, SLC25A25, FZR1, SLC25A21, ANKLE2, UBAP2, WWOX, DNM2, RHPN2, PLXND1, SFMBT1, ACTR2, SASH1, STRN3, NRCAM, UBC, FGD4, ARHGAP35, DHDDS, CCDC47, SRPK2,
ZNF652, DYNLL2, ATP2B4, PAICS, PTPN13, GNGT1, LDLR, NRG3, RHEB, LPP, KRT8, LRBA, ARHGAP24, XBP1, TBCA, RNASE12, RNF167, PLEKHF2, FLNB, OSGIN2, HADH, HEATR5B, MTDH

Set: MCF7 LOMUSTINE 10UM 24H
